# 6Mer Seed Toxicity Micrornas GSE135453 5

Organism: Homo sapiens
Source: Enrichr library RNAseq Automatic GEO Signatures Human
Set type: genes differentially expressed between conditions of a GEO RNA-seq study

Up-regulated or higher (250):
ABL2, AC013461.1, ADAMTS1, ADAMTS12, ADAMTS5, ADAMTSL4, ADM, AFAP1, AHNAK, AHNAK2, AHR, AK5, ALS2CL, ANGPT1, ARHGAP29, ARID5B, ARL1, ARMCX1, ARMCX3, ARRDC3, ATP8B1, ATP9A, ATXN1, BACH1, BDNF,
C12orf75, C6orf132, CALD1, CALU, CAMK2D, CAPRIN2, CCBE1, CCDC144BP, CCDC80, CCN2, CDC42EP3, CDKN1B, CEMIP2, CEP170, CFLAR, CHST2, CITED2, CLDN1, CLIC4, COL4A4, COL5A2, CPA4, CPEB2, CSMD3, CTSB,
CXCL8, DAB2, DCBLD2, DCDC2, DDX60L, DGKH, DGKI, DKK3, DLG1, DNAJC3, DOCK9, DPY19L3, DPYSL2, DRAM1, DST, EEA1, EGFR, ELL2, EME2, EMP1, EPB41L1, EPHB1, ERAP2, ESYT2, EXT1,
F3, FAM114A1, FAT4, FBN1, FBN2, FGF5, FILIP1L, FLRT2, FMN1, FN1, FNDC3B, FOXL1, FSTL1, FSTL3, GABARAPL1, GADD45A, GAS6, GDA, GOLGA3, GOPC, GPRC5A, GRAMD2B, HAPLN1, HAS2, HECW2,
HERPUD1, HHLA1, HMGA2, HSP90B1, HSPA5, ICAM1, IGFBP3, IGFN1, IL18, IL1B, IL7R, INSYN2B, IRS1, IRS2, ITGA6, ITGB8, ITPRID2, JMJD1C, KDELR3, KLF5, L1CAM, LAMC2, LAPTM4A, LGR4, LGR5,
LHFPL2, LMO7, LOX, LPAR1, LRIG1, LRP1, LRRK1, MAGED2, MAMDC2, MAN2A1, MAP1A, MAP1B, MAP3K7CL, MBNL2, MCFD2, MDM2, MEGF9, MET, MME, MSRB3, NABP1, NBPF14, NBPF19, NCAM1, NEDD4,
NEDD4L, NEGR1, NEXN, NFAT5, NFIB, NID2, NLRP10, NMNAT2, NR2F2, NRBF2, NREP, NRG1, NRP1, NTN4, NTNG1, OXTR, P3H2, PCDHGA10, PCDHGC3, PDE10A, PDE4DIP, PDIA4, PEAK1, PGM1, PHACTR2,
PIP4K2A, PJA2, PLAG1, PLCB4, PLOD2, PLXNC1, PNRC1, PPARA, PPFIBP1, PPP1R3B, PPP2R1B, PPP2R3A, PSG1, PSG5, RAB30, RALGPS2, RASSF8, RBPJ, RCAN1, RIOK3, RND3, RNF144B, RNF24, S1PR1, SATB1,
SCN2A, SCN8A, SEC22B, SEC24D, SEL1L, SEMA3C, SERPINB2, SERPINB7, SERTAD2, SH3TC2, SHISA2, SLC16A6, SLC20A2, SLC2A3, SLC36A1, SLC38A2, SLC45A4, SMURF2, SNAI2, SPON1, SPTLC2, SRPRA, ST3GAL1, STAT2, STC2,
SYNE1, TANC2, TENM2, TENM4, TGFBR3, THBS1, TLN2, TMEM132B, TMEM87B, TNFRSF6B, TP53INP1, TP53INP2, TRAM2, TSC22D2, VCAN, VEGFC, WNT5A, WNT5B, WSB1, XDH, YIPF5, ZBTB38, ZFHX4, ZMYND8, ZNF804A

Down-regulated or lower (250):
ABCF1 ABR ADAM15 ADGRG1 ADSS2 ALG3 ANKRD52 AP2S1 ARL2 ARPC5L ASF1B ATP1B3 ATP2A2 ATP5F1B AXL BACC1 BHLHE40 BIRC5 BOP1 BSG BUB1 C19orf48P C9orf78 CCNF CCT4
CCT7 CD151 CD276 CDC23 CDC25A CDC25B CDC42EP1 CDC6 CDCA4 CDCA5 CDIPT CDT1 CIAPIN1 CKS1B CMSS1 COA3 COQ9 CORO7 CSE1L CSF1 CTDSP1 CYC1 DDX11 DDX54 DGKZ
DHFR DHX37 DNAJC9 DNMT1 DTL E2F1 E2F4 ECHS1 EIF4A3 ENTREP3 EXO1 FAABTP FANCD2 FANCI FARSB FDPS FEN1 GALNT7 GEMIN5 GINS2 GNPDA1 GPAA1 GRN GSTP1 HDGF
HMCES HMGA1 HMGB3 HMGN4 HMMR HPRT1 HSF1 HSPD1 HSPE1 IFRD2 IMP4 IPO11 IPO4 ITPR3 JPT2 KATNB1 KIF15 KIFC1 KLHDC3 LAPTM4B LARP1 LYAR MALL MARS1 MCM10
MCM2 MCM3 MCM4 MCM5 MCM6 MCM7 MCMBP MED20 MFN2 MFSD12 MMS19 MOCOS MRPS2 MTFP1 MTPN MYBBP1A MYBL2 NAA15 NADK NAE1 NAP1L4 NAPA NASP NCAPG NCAPH
NDC1 NDUFAF4 NDUFC2 NECTIN1 NOL6 NOMO1 NOMO2 NOMO3 NOP56 NPM1 NUP93 ORC1 PA2G4 PAICS PARP1 PFAS PIEZO1 PLA2G15 PLAGL2 PLK4 PLP2 POLD1 POLE3 POLR1B PPIH
PPM1G PPP2R1A PPRC1 PRPF19 PSMA1 PSMD10 PSMD2 PTPA PTTG1 RAB14 RANBP1 RANGAP1 RAVER1 RBM34 RETREG2 RPAP1 RPIA RPL10A RPL12 RPL13A RPL14 RPL17 RPL18 RPL22L1 RPL24
RPL26 RPL3 RPL35 RPL4 RPL41 RPL5 RPL6 RPL7L1 RPL9 RPLP0 RPS17 RPS2 RPS3 RPS3A RPS6 RPS7 RRM1 RRP12 RUVBL2 SCAMP3 SCD SEC24C SEM1 SF3A3 SHCBP1
SKA3 SKP2 SLC25A3 SLC25A5 SLC29A1 SLC39A1 SLC5A6 SLC66A2 SLC6A6 SMG5 SMIM13 SMYD5 SNRPB SNX12 SREBF2 SSRP1 STK40 TAF15 TAGLN2 TBC1D13 TCOF1 TGFBI TGFBRAP1 TGOLN2 TIMCC
TK1 TKT TMED8 TMED9 TMEM109 TMEM147 TMEM258 TMEM43 TMEM97 TOMM22 TOMM40 TRAP1 TRIP10 TUBB4B TUFM TYMS UBE2S UHRF1 UMPS UNG UQCRC1 UQCRFS1 USP10 WDR83OS ZWINT

Study: GSE135453
